Set: Monocrotaline-333 uM in DMSO-Rat-Primary rat hepatocytes-0.67d
Species: Rattus norvegicus
Database: Enrichr library DrugMatrix
Set type: genes differentially expressed in rat or human cells and tissues after a compound
Resource: https://ntp.niehs.nih.gov/drugmatrix/

Up-regulated or higher (337):
Abcf2, Abraxas2, Acbd3, Acy1, Adprs, Adsl, Aimp1, Akr1a1, Alb, Anapc2, Anxa2, Anxa5, Ap1ar, Ap2m1, Ap3m1, Apoa1, Apoa2, Apoa5, Apoe, Arf4, Arfrp1, Arl2bp, Arpin, Atad1, Atg101,
Atp5f1d, Atp5mc1, Atp5mc2, Atp5mf, Atp6v0b, Atp6v1c1, Babam2, Bag3, Bcas2, Bloc1s2, Blzf1, Brd2, Bri3, Brk1, Bsg, Btf3, Bud23, Bzw1, C1qbp, Cacul1, Ccdc86, Ccn2, Ccng1, Cct2, Cdipt,
Cdk11bl1, Cdkn1a, Cdr2, Cept1, Chmp5, Chordc1, Cib1, Cipc, Cisd3, Cldnd1, Clpp, Clta, Clu, Cnppd1, Coa5, Commd8, Cops4, Cox5a, Creg1, Cryab, Cstb, Ctsl, Cxcl16, Cybc1, Cycs,
Dazap1, Dcakd, Ddx1, Ddx21, Ddx24, Ddx27, Degs1, Dennd5a, Dnaja2, Dnajb6, Dnajc8, Dnttip2, Dohh, Dpm2, Dusp3, Edf1, Eef1b2, Eef2, Ei24, Eif2s1, Eif2s2, Eif3g, Eif4a1, Eif4e2, Eif5,
Enc1, Ephx1, Esd, Etf1, Ets2, Ewsr1, Fam32a, Fam89b, Fastkd2, Fat1, Fbxl5, Fcf1, Fip1l1, Gabarap, Gadd45a, Gar1, Gdi2, Glmp, Glod5, Glrx3, Golga7, Gpat4, Gpnmb, Gpx2, Gspt1,
Gstm1, Guk1, Hmga2, Hmgb1, Hspb8, Ibsp, Ing4, Ints14, Isg20l1, Itgb1, Itpa, Jagn1, Jkamp, Jtb, Jup, Kmt2b, Lamtor1, Lcn2, Ldha, Lgals3, Lig4, Litaf, Llph-ps1, LOC103690178, LOC689601,
LOC690257, Lsr, Lyar, Lypla1, Lypla2, Mapk6, Mat2b, Med25, Mesd, Metap1, Mgat4b, Mgst1, Mrpl9, Mrps18b, Mrps35, Myadm, Ndufa5, Ndufb10, Nfe2l2, Ngdn, Nifk, Nit1, Nlgn2, Nob1, Nop10,
Nop14, Npc2, Npm1, Nsa2, Nsun2, Ntmt1, Nudc, Nufip1, Odc1, Orm1, Oser1, Osgin1, Pabir1, Pacc1, Parp16, Pdcd2, Pdcd6, Pdrg1, Pecr, Pelo, Phb2, Phlda3, Plekhb2, Plk2, Plrg1,
Pmm2, Pmpca, Pnrc2, Polr2g, Popdc2, Ppp2cb, Ppp2r1b, Prdx2, Prelid1, Prps1, Prr13, Psma1, Psma4, Psma5, Psmb3, Psmb4, Psmb7, Psmc1, Psmc2, Psmc4, Psmd12, Psmd13, Psmd2, Psmd4, Psmd5,
Psme3, Pts, Pttg1ip, Rab11fip5, Rab21, Rab24, Rack1, Ran, Rbm10, Rbm22, Rbm4b, Rela, Rexo2, RGD1561181, RGD1563521, Rhoa, Rnf10, Rnf2, Rnps1, Rpl10, Rpl29, Rpl32, Rpl35a, Rpl39, Rpl6,
Rps15, Rps17, Rps19, Rps20, Rps3a, Rps5, Rps7-ps20, Rps8, Rpsa, Rraga, Rsl1d1, Rtcb, Scamp4, Scnm1, Selenow, Sephs2, Septin2, Serp1, Sert1, Sertad1, Sigmar1, Skap2, Slc19a2, Slc3a2, Smad5,
Smim14, Smim7, Snrpb, Snw1, Snx2, Snx5, Sox4, Srsf11, Srxn1, Ssna1, Stmn1, Tceal9, Tcp1, Terf2ip, Tgoln2, Timcc, Timm10, Timm13, Tmed2, Tmed9, Tmem134, Tmem222, Tmem41a, Tmem50a, Tnfrsf12a,
Tomm20, Tomm22, Tp53, Tpm4, Trappc5, Trex1, Trim28, Trnt1, Ttc1, Tuba1b, Tubb4b, Tubb5, Txn1, Txndc12, Txnl4b, Ubald1, Ube2b, Ube2z, Ubqln1, Uqcrh, Urm1, Usp14, Utp3, Utp4, Vdac2,
Vps72, Wdr12, Wdr77, Wsb2, Ybx1, Ywhag, Ywhah, Zc3h15-ps3, Zfp219, Zfp330, Zfp638, Zfp688

Down-regulated or lower (263):
A2m, Abcb11, Abcb6, Abhd2, Acaa2, Acadl, Acsl4, Acta1, Acta2, Adtrp, Auh, Agrn, Akr7a3, Alcam, Aldh3a2, Ang, Apcs, Apoc1, Asgr1, Atp2b1, Atp5mc3, Atp5pb, Azgp1, Bcap31, Bckdhb,
Bkgd, C13h1orf115, C18h18orf32, C1galt1c1, C2, C3, C4bpa, C4bpb, C9, Ca3, Casp4, Cav1, Ccl2, Ccnl1, Cd14, Cd302, Cd74, Cdc42, Cdc50a, Cdh1, Cdh17, Cdo1, Cebpd, Ces1c, Cfi,
Chchd3, Churc1, Cmss1, Cnn3, Col18a1, Commd10, Cp, Cpb2, Cpq, Cr1l, Creld2, Ctnnbl1, Ctsf, Cxcl1, Cxxc5, Cyp1a2, Cyp26b1, Cyp2c22, Cyp2c6, Cyp2e1, Cyp3a18, Cyp3a23-3a1, Cyp51, Dab2ip, Dhrs1,
Dlc1, Dnajc15, Dnpep, Dpp4, Dram2, Dsp, Dstn, Dync1i2, Egln1, Eif4ebp1, Enpep, Enpp3, Erlin1, F10, F5, Fabp1, Fabp7, Fads3, Flna, Fndc3b, Fth1, G0s2, Galnt2, Gars1, Gbe1,
Gc, Gclc, Gclm, Gda, Gldc, Glul, Gnb1, Gsta2, Gsta3, Gstp1, Hadh, Hikeshi, Hmgn1, Hmgn3, Hmox1, Hp, Hprt1, Hrg, HSD3B, Hspa5, Hspa8, Iftap, Il1rap, Immt, Ipo7,
Itih3, Itih4, Kat2b, Pnp, Kmt5a, Lamp2, Ldhal1, Lhpp, LOC120101643, LOC685548, Lurap1l, Mal2, Manba, Maob, Map2k5, Mecp2, Mgmt, Mpc1, Mpnd, Mrps33, Mtarc2, Mthfd1l, Mtmr11, Myh9, Ndufb11,
Ndufb5, Ndufb8, Nedd4, Ninj1, Nipsnap3a, Nnt, Nudt18, Nudt21, Osbpl9, Ostf1, Pah, Palm2akap2, Pcca, Pdia3, Pdlim1, Pdlim5, Pgk1, Pi4ka, Pigr, Pkdcc, Pkig, Plg, Pnrc1, Pon1, Pon2,
Ppfibp1, Ppp3ca, Psat1, Psma2, Psma6, Psmb10, Psme1, Psme2, Psme4, Ptgr1, Rarres2, Rbbp7, Rbis, Rbp1, Reln, RGD1564906, RGD1565157, RGD1565889, Rnase4, Rnf128, Rnf130, Rnls, Rpl23, Rps11, Sc5d,
Sccpdh, Sdf2l1, Sdhb, Selenbp1, Selenof, Selenop, Serbp1, Serpina10, Serpina3c, Serpina3n, Serping1, Sh3bgr, Shmt2, Slc16a3, Slc40a1, Slc4a4, Sod1, Sod2, Sorbs1, Sorbs2, Spp2, Sptbn1, Sqor, Stag1, Stap2,
Stat3, Stbd1, Stt3b, Sub1, Sult1a1, Sult1e1, Swi5, Tagln, Tagln2, Tgm2, Tln1, Tm4sf4, Tmem176a, Tmem205, Tram1, Trappc1, Ttn, Ube2e2, Ube2l6, Ube2r2, Ubl3, Ugdh, Ugp2, Ugt2b15, Upb1,
Uqcrc2, Usp18, Usp5, Vegfa, Vmp1, Vps29, Vps9d1, Vtn, Wdr1, Xpo7, Yipf5, Zfand6, Znrf1
